Organism: Homo sapiens
Source: Harmonizome dataset Tahoe Therapeutics Tahoe 100M Perturbation Atlas
Set type: drug perturbation
Association: gene-drug perturbation associations by differential expression of gene following drug perturbation
Measurement: gene expression by RNA-seq

Increased expression (100):
- SPARC (secreted protein acidic and cysteine rich)
- SOD2 (superoxide dismutase 2)
- VIM (vimentin)
- PALM2AKAP2 (PALM2 and AKAP2 fusion)
- ATP13A3 (ATPase 13A3)
- PLAT (plasminogen activator, tissue type)
- COL3A1 (collagen type III alpha 1 chain)
- PODXL (podocalyxin like)
- APP (amyloid beta precursor protein)
- SAMD4A (sterile alpha motif domain containing 4A)
- ARL6IP1 (ARL6 interacting reticulophagy regulator 1)
- CRIM1 (cysteine rich transmembrane BMP regulator 1)
- FSTL1 (follistatin like 1)
- TM4SF1 (transmembrane 4 L six family member 1)
- NUFIP2 (nuclear FMR1 interacting protein 2)
- ABL2 (ABL proto-oncogene 2, non-receptor tyrosine kinase)
- CENPF (centromere protein F)
- DCBLD2 (discoidin, CUB and LCCL domain containing 2)
- MCTP1 (multiple C2 and transmembrane domain containing 1)
- HUWE1 (HECT, UBA and WWE domain containing E3 ubiquitin protein ligase 1)
- CALM2 (calmodulin 2)
- NAV2 (neuron navigator 2)
- MCL1 (MCL1 apoptosis regulator, BCL2 family member)
- GLS2 (glutaminase 2)
- ZC3H11A (zinc finger CCCH-type containing 11A)
- ANKRD10 (ankyrin repeat domain 10)
- HIVEP2 (HIVEP zinc finger 2)
- NEK7 (NIMA related kinase 7)
- CDH13 (cadherin 13)
- TLE4 (TLE family member 4, transcriptional corepressor)
- MB21D2 (Mab-21 domain containing 2)
- SQSTM1 (sequestosome 1)
- ITGB1 (integrin subunit beta 1)
- SDK1 (sidekick cell adhesion molecule 1)
- CNOT2 (CCR4-NOT transcription complex subunit 2)
- INSIG1 (insulin induced gene 1)
- HNRNPA2B1 (heterogeneous nuclear ribonucleoprotein A2/B1)
- THBS2 (thrombospondin 2)
- EXT1 (exostosin glycosyltransferase 1)
- ZFAND3 (zinc finger AN1-type containing 3)
- ETS1 (ETS proto-oncogene 1, transcription factor)
- TNIP1 (TNFAIP3 interacting protein 1)
- MKI67 (marker of proliferation Ki-67)
- PTMA (prothymosin alpha)
- GULP1 (GULP PTB domain containing engulfment adaptor 1)
- COL5A2 (collagen type V alpha 2 chain)
- OGA (O-GlcNAcase)
- SLC4A7 (solute carrier family 4 member 7)
- CENPE (centromere protein E)
- CRY1 (cryptochrome circadian regulator 1)
- NEDD4L (NEDD4 like E3 ubiquitin protein ligase)
- LAMC1 (laminin subunit gamma 1)
- PHLDB2 (pleckstrin homology like domain family B member 2)
- ANLN (anillin, actin binding protein)
- GLIS3 (GLIS family zinc finger 3)
- DIP2C (DIP2 acetate--CoA ligase C (putative))
- RAB7A (RAB7A, member RAS oncogene family)
- ERBIN (erbb2 interacting protein)
- CD59 (CD59 molecule (CD59 blood group))
- NUP98 (nucleoporin 98 and 96 precursor)
- RND3 (Rho family GTPase 3)
- ADAMTS6 (ADAM metallopeptidase with thrombospondin type 1 motif 6)
- HNRNPH1 (heterogeneous nuclear ribonucleoprotein H1)
- UBE2D3 (ubiquitin conjugating enzyme E2 D3)
- TOP2A (DNA topoisomerase II alpha)
- ASPM (assembly factor for spindle microtubules)
- ARL15 (ARF like GTPase 15)
- ACTG1 (actin gamma 1)
- RABGEF1 (RAB guanine nucleotide exchange factor 1)
- TPT1 (tumor protein, translationally-controlled 1)
- GBE1 (1,4-alpha-glucan branching enzyme 1)
- ELL2 (elongation factor for RNA polymerase II 2)
- NABP1 (nucleic acid binding protein 1)
- KDM3A (lysine demethylase 3A)
- CXCL8 (C-X-C motif chemokine ligand 8)
- FAT1 (FAT atypical cadherin 1)
- WAC (WW domain containing adaptor with coiled-coil)
- ARL8B (ARF like GTPase 8B)
- KIF14 (kinesin family member 14)
- PIP5K1A (phosphatidylinositol-4-phosphate 5-kinase type 1 alpha)
- UBC (ubiquitin C)
- HNRNPK (heterogeneous nuclear ribonucleoprotein K)
- TPX2 (TPX2 microtubule nucleation factor)
- KAT6A (lysine acetyltransferase 6A)
- SPG7 (SPG7 matrix AAA peptidase subunit, paraplegin)
- HLA-B (major histocompatibility complex, class I, B)
- NMT2 (N-myristoyltransferase 2)
- NT5C2 (5'-nucleotidase, cytosolic II)
- WTAP (WT1 associated protein)
- FNIP1 (folliculin interacting protein 1)
- DIAPH1 (diaphanous related formin 1)
- LRRFIP2 (LRR binding FLII interacting protein 2)
- FSTL5 (follistatin like 5)
- PCNX4 (pecanex 4)
- JMJD1C (jumonji domain containing 1C)
- TENM3 (teneurin transmembrane protein 3)
- HSPA5 (heat shock protein family A (Hsp70) member 5)
- ABTB2 (ankyrin repeat and BTB domain containing 2)
- SMURF2 (SMAD specific E3 ubiquitin protein ligase 2)
- NPC1 (NPC intracellular cholesterol transporter 1)

Decreased expression (100):
AKAP12, MT2A, IGFBP3, TMSB10, RSAD2, MAP1B, B2M, AHNAK, CCL2, IFIT3, ZNF292, IFIT2, SAMD9, MARCKS, MYADM, NAV1, KCNMA1, COL8A1, SERPINE1, GARS1, P4HA1, ZBTB20, TXNIP, HSP90B1, KLF7,
LOXL2, ZFP36L1, IFITM3, PRELID2, SLC39A11, LDHA, STC1, MT1X, TAGLN2, FTH1, SMIM44, RTN4, PFN1, GDF15, MX2, NDRG1, RIGI, LRRFIP1, HSP90AA1, ERO1A, CANX, SMYD3, CACNA2D3, SEPTIN7, RRBP1,
ISG15, GAPDH, IFI6, DLG1, ZC3HAV1, AKAP9, SLC25A37, P4HB, S100A10, SUCNR1, IQGAP1, LY6E, IFIH1, NHS, LOX, SRGN, DDX60, PHF21A, SEMA5A, COL1A2, TRAM2, ABCA1, FNDC3A, NFIX, SOX9,
TIMP2, TAX1BP1, PHLDA1, CUX1, NCOR2, SAMD9L, BBX, VEGFA, TPM4, MYOF, ZMYND8, RHOBTB3, LGALS1, BSG, PDE4D, WARS1, BPTF, KMT2C, DPYSL3, FN1, DDB2, UAP1, NUCKS1, ANKIB1, FLNB

Gene set: Ouabain (Octahydrate)_A-172
Ouabain (Octahydrate) perturbation in A-172 cell line (Tahoe Therapeutics)
